# Head Neck Squamous Cell-Lines GSE68872 1

Organism: Homo sapiens
Source: Enrichr library RNAseq Automatic GEO Signatures Human
Set type: genes differentially expressed between conditions of a GEO RNA-seq study

Up-regulated or higher (250):
PCDHGB5, GSTM1, FGFR3, PKP3, LRP11, DHRS9, CSTB, CTC-518B2.8, PALMD, TENT5A, GDPD2, CHSY3, PARD6G, CDCP1, PKIA, AC005336.4, TMEM79, TGM1, SH3BP1, RIPOR3, RAET1G, CERS3, SERPINE2, CHST2, RPS6KA4,
ASB2, CCL5, GPR153, MFAP5, HTR7, RAB27B, THBS2, MMP16, MMP9, CCN3, ERG, SMO, CCDC3, RP11-1070B7.2, PLCD1, SACK1C, WFDC5, PABPC1P4, TMX4, SH2D5, CLCA2, AL590763.16, GJB6, SLC39A2, CD9,
KRT31, FOXE1, FLG, AKR1C1, HTRA1, BCL11B, SCGB3A2, PFKFB2, LAD1, SPRR2E, ITGA6, TTYH2, ECM1, TSPAN7, ISM1, SLFN11, ITGA3, PTP4A1, SLAMF7, ZFHX4, CNTN1, MACROH2A2, KRT6B, ABTB3, HES5,
DRC9, TRERF1, RAB43, ARL4C, ZC4H2, TAGLN3, KLK9, MIDEAS, ACP5, NEFL, LY6G6C, CLSTN1, CHORDC1, PGLYRP3, BBOX1, GRHL3, VPS35L, SPRR1A, PLA2G4E, EDNRA, EBF3, DRAP1, CCN6, LHX5, S100A9,
CYB561D2, SPON2, TSKS, IL33R, UAP1L1, AHR, CXorf49, CGAS, PPT2, C11orf24, IL36G, PCSK1N, FGFBP1, S100A14, SLC4A11, S100A7, USH1G, SLC39A4, SSR1, TNFRSF11B, DDO, C12orf75, SPRR2A, KRTDAP, KRT4,
ADIRF, AREG, PLBD1, PITX1, TPBG, KLHL4, MICOS10-NBL1, EPPK1, CYP7B1, RCOR1, GBP6, APLN, CYYR1, KLF8, EPGN, HLA-DOB, PTPN20, CADM4, ZBED2, COL5A2, EPHB3, DPF1, CSPG4, NIPAL4, CYP4B1,
LGALS7B, TP53AIP1, S100A8, MN1, MMP1, TICAM2, NAP1L2, CPS1, EGR3, CPEB2, RASD2, EMP3, PAX6, SLC2A3, PRNP, CTD-2192J16.24, FST, PGAP4, CH507-9B2.1, CXorf49B, CALML3, SACK1B, NCKAP5, DUOX1, SLURP1,
SPRR1B, RPTN, KLK8, NFASC, STEAP4, ATP1B3, STEAP1B, PLEKHG5, ADAMTS1, ZNF426, S100A12, RIMS2, CYP4F11, HLA-DRA, MYO3B, EVI2B, EREG, TMEM200A, GPNMB, SDR16C5, RAET1E, SERPINB13, MMP3, KRT10, DDIAS,
PPP1R3C, SACK1F, CT62, ADGRE1, SLC2A1, SERPINB8, ANKEF1, NUDT11, RASIP1, PGLYRP4, SDC1, RP11-1070B7.3, ARRDC4, SLC10A6, KLK5, SERPINB2, S100A7A, AJAP1, LUM, PTPRZ1, SMTN, MT1L, LY96, RBP1, NECTIN1,
HACD4, DST, AK4P1, GBP1P1, GLIPR1, FOXN1, TTK, C16orf54, TMCC3, KCNMA1, NID1, PTGS1, DUOXA1, AKR1C2, PDCD1LG2, TENM2, RING1, NMU, SCML2P1, C21orf91, ELOVL4, KRT1, STON2, XG, CD44

Down-regulated or lower (250):
ABHD17B, ABRAXAS1, AC005943.2, AC112229.1, ACADVL, ACOT11, ACSF2, ADAM19, ADD3, AGBL5, AHCY, AKAP17A, ALDH3B1, ANKHD1-EIF4EBP3, ANP32B, AP2A2, ARHGAP26, ARHGAP45, ARL15, ASH2L, ATP11A, BRI3, BTBD2, BUD23, C5orf24,
CCNI, CCSER1, CDC16, CEMIP2, CH17-264B6.4, CHKA, CHMP4B, CLDN4, CLDN7, CLYBL, CNBD2, CNN2, CPNE7, CRYBB2P1, CTC-398G3.2, CTC-451P13.1, CTNNA1, CTSH, DDHD2, DHX32, DNMT3A, DOK1, DOK7, DPP7, ECE1,
EEF1B2, EHMT1, EIF3F, ELMO3, ENTPD4, ENTR1, EPB41L1, EPS8, ERGIC1, FAF2, FAM107B, FAM50A, FAM53C, FBH1, FCHSD1, FIS1, FKBP5, GALNT10, GAREM1, GATAD1, GDA, GET1, GKAP1, GNB2, GNPAT,
GOLPH3L, GPAT4, GPX4, GSTT1, GTF2IP4, GTF2IRD1, GTPBP6, HDAC3, HIBADH, HIP1, HMMR, HNRNPA0, HOXA4, HOXC6, HSDL2, IAH1, IGF2BP3, IL17RD, JCAD, KANSL3, KDM1A, KIAA1191, KIAA1549, KIF13B, KRAS,
KRTCAP3, LACTB2, LARS1, LRRC75A, MACROD1, MANBAL, MANEAL, MAPK9, MARCKSL1, MDH2, MED16, MFHAS1, MIGA2, MPST, MSRB2, MTMR1, MTSS2, MYADM, MYEOV, NACC2, NANS, NEDD9, NFKB1, NOA1, NPIPB5,
NSD3, PAIP2, PCCA, PCK2, PCTP, PDGFC, PDHA1, PHF10, PHF20, PHYH, PHYKPL, PIM3, PKN1, PLCE1, PLEKHA6, PLEKHG4, PLPP1, PLPP2, PLPP5, PMEPA1, PMPCA, PMPCB, POR, POU2AF3, PPM1H,
PPP2R3B, PPT1, PRMT2, PRR5L, PRSS8, PTGES2, PTMS, PTP4A3, PYCR1, QNG1, RABL6, RAC3, RACK1, RALY, RBPMS, RCBTB1, RCN1, RERE, RHOBTB3, RNF157, RP11-326A19.5, RP11-423H2.1, RP11-544O24.2, RP11-572P18.1, RP4-740C4.5,
RPL10, RPL11, RPL23, RPL26, RPL3, RPL31, RPL36A, RPL7, RPS14, RPS15A, RPS27, RPS3A, RPS8, SCMH1, SCML2, SCNN1A, SEL1L3, SEPTIN10, SERPINF2, SGK1, SINHCAF, SIPA1, SIPA1L1, SLC16A5, SLC25A23,
SLC25A6, SLC35A4, SLC67A1, SLC7A2, SMARCA1, SMC5, SMS, SOX4, SPATC1L, SPIDR, SPIRE2, STK40, STRA6, STRADB, TBC1D8, TBC1D9, TBL1X, TJP2, TLE2, TMC4, TMEM9, TMTC4, TOMM34, TRAF4, TRAPPC6A,
TRIOBP, TRPC4AP, TST, TXNRD2, UACA, UBE2D2, UBTD2, UGT1A6, UIMC1, UNKL, UPF3A, UXS1, VDAC3, WASH3P, WASH7P, WNK4, XPC, ZBED1, ZFAND1, ZFAND5, ZFYVE19, ZMYND11, ZMYND8, ZNF425, ZNF789

Study: GSE68872
